Organism: Homo sapiens
Source: Harmonizome dataset LINCS L1000 CMAP Signatures of Differentially Expressed Genes for Small Molecules
Set type: small molecule perturbation
Association: gene-small molecule associations by differential expression of gene following small molecule perturbation
Measurement: gene expression by L1000 assay

Increased expression (152):
SLC30A1 GADD45B FHL2 COL8A2 UPP1 GLRX IRF9 SNAI2 NFE2L1 LGR5 GFPT1 CHIC2 XBP1 RELB DNAJC10 MB TRDV3 CXCL2 DDIT4 STC2 TXNRD1 JAG1 CTSK GTPBP2 ZC3H15
UFM1 CTH ASNS SHMT2 DNAJC12 SNHG32 ALAS1 USP3 VEGFA IFI6 SQSTM1 WARS1 SLC3A2 LAMP2 MAFF MCFD2 SARS1 OGT MLPH FST HSPA13 CD55 IFI27 INPP4B NIBAN1
G0S2 PDGFA NFIL3 CDC42BPA RBCK1 LAMP3 PPP1R15A ISG20 ATF3 MSLN MYO1D STEAP1 HMOX1 CLDN3 DYRK3 SLC7A7 NCF2 TNNT1 ZFAND1 LY96 PCK2 IFRD1 ARMCX3 SH3GLB1 RSAD2
GADD45A TFPI2 HDAC9 RIOK3 THBD DOK5 GARS1 CHI3L1 MAST4 H1-0 EPAS1 CDKN1A MARS1 NARS1 CCNB1IP1 COL16A1 CCPG1 NUPR1 ODC1 PSAT1 NPC1 PFDN2 PMAIP1 SOX9 DNAJB9
SCG5 ATF6 PAPSS2 PYCR1 MT1M CHAC1 HAX1 TFAP2A MMP1 OPTN KLF4 PTX3 WSB1 LOX YARS1 TUFT1 CXCL8 SLC7A11 1060P11.3 NEAT1 LARP6 RIPK2 ASS1 SLC38A1 RPS6KA2
BIRC3 IL32 WIPI1 ODR4 RAB32 ZFP36 UGT2B17 HSPA9 IARS1 SIK1 ARHGEF2 DNAJA3 EPRS1 DDIT3 MOCOS TMPRSS3 MICAL2 SH3BGR PYROXD1 NT5E GEM GRB10 AARS1 MAP1LC3B CEBPG
CARS1 ATF4

Decreased expression (244):
A2M, ACAT2, ACOT7, ADD3, AKAP7, ALDH1A1, ALDH1A3, ALDOC, AP2M1, ARHGAP19, ARL6IP1, ASF1B, ASPM, ATAD2, ATP1A1, AURKA, AURKB, B3GNT1, BIRC5, BNIP3, BUB1, C7, CALD1, CALM1, CALM3,
CAND1, CARHSP1, CAV1, CCNA2, CCNB2, CCND3, CCNE2, CCNF, CCNG1, CD24, CD81, CDC25A, CDC45, CDC6, CDCA3, CDCA8, CDK1, CDKN3, CEMIP2, CENPA, CENPF, CENPM, CENPU, CEP55, CFI,
CHAF1A, CHEK2, CHRDL1, CIT, CKAP2, CKS2, CLCA2, CNP, COL4A1, COL4A2, CRK, CRYBG1, CTSC, DAG1, DEPDC1, DHCR24, DHCR7, DHFR, DLGAP5, DMD, DNM1, DTL, E2F8, EBP, EDNRB,
ENPP2, EPB41L2, ERBB3, ESPL1, FABP5, FAM111A, FANCI, FBLN1, FEN1, FGFR3, FOXM1, FZD7, GATM, GINS1, GINS2, GPD1L, GPI, GSTA4, GTSE1, H2AX, H4C3, HJURP, HMMR, ICMT, JADE2,
KIF11, KIF14, KIF15, KIF18B, KIF20A, KIF2C, KIF4A, KIFC1, KPNA2, KRT13, LAMB1, LAPTM4B, LBR, LIG1, LMNB1, LMNB2, LRP4, MAD2L1, MAF, MAGEA12, MAGEA3, MAGEA6, MARCKSL1, MCAM, MCM10,
MCM2, MCM3, MCM4, MCM5, MCM6, MGP, MKI67, MPHOSPH9, MSH6, MYBL2, MYH10, NASP, NCAPD2, NCAPD3, NCAPG, NCAPG2, NCAPH, NEIL3, NEK2, NEMP1, NETO2, NID1, NRIP1, NUP210, NUSAP1,
OIP5, OXCT1, PAFAH1B3, PBK, PBX1, PCLAF, PCNA, PEBP1, PGAM1, PHACTR4, PIMREG, PKM, PLK1, PLK4, PLP1, POLA1, PON2, PRC1, PRDX2, PRKAR2B, PRMT1, PSPH, PTPRZ1, PTTG1, RAB11A,
RACGAP1, RAD54B, RBPMS, RFC2, RFC5, RGS2, RPS6KA1, RRM1, RRM2, S100A4, SAC3D1, SCD, SELENOP, SERPINE2, SFPQ, SHCBP1, SHMT1, SKP2, SLC16A3, SLC19A1, SLC26A2, SLC37A4, SLC5A3, SMC4, SNRNP25,
SNX10, SORBS1, SOX2, SPAG5, SPARC, SPC25, SPOCK1, SRSF2, ST3GAL5, STMN1, SUV39H1, TACC3, TBC1D4, TCF4, TECR, TFDP1, TGFBR2, TIAM1, TIMP3, TK1, TMEM109, TMEM14A, TMEM97, TMPO, TMT1A,
TOP2A, TPI1, TPX2, TRIP13, TRMT5, TTK, TUBA1A, TUBB, TUBB3, TUBB4B, TUBG1, TYMS, UBE2C, UBE2S, UNG, VCAN, WWTR1, YWHAB, ZWINT

Gene list: BRD-A75517195_thiazolopyrimidine_A375_24.0_h_40.0_um
